coxsackievirus B3_mouse_heart, female_GDS4436_microbe:347
Mus musculus, Enrichr library Microbe Perturbations from GEO

Study: GDS4436
Set type: genes differentially expressed after infection
Resource: http://www.ncbi.nlm.nih.gov/geo/

Up-regulated or higher (356):
2310030G06Rik, 2410024N13Rik, Zfp1006, 2610524H06Rik, Resf1, 3110040M04Rik, 3425401B19Rik, Semp2l2b, 4930522L14Rik, Rubcnl, 9530091C08Rik, Sp140l1, A530040E14Rik, A730020M07Rik, Abca17, Abca6, Abcg2, Ackr4, Actg2, Adam21, Adamts5, Adamtsl2, Adipoq, Agmo, AI607873,
Aim2, Akr1c14, Alas2, Aldh1a1, Aldoart1, Amy1, Angptl1, Angptl7, Ankrd1, Ap1s2, Apcdd1, Arc, Arhgap32, Arhgap6, Arid5b, Aspn, Atg3, Atp8a2, B2m, B3galt2, BC022713, BC023105, Bhlhe41, Bicc1, Sp140l2,
C1qtnf7, C1rb, C1s1, C1s2, C3, C4b, Ca3, Camk1d, Casp12, Catip, Ccdc122, Ccdc80, Ccl8, Ccn5, Cct8l1, Cd302, Cd33, Cd74, Cdh19, Cdk1, Cfap36, Cfb, Cfd, Cfh, Cfhr2,
Ciart, Cilp, Clec3b, Clec4n, Cmc1, Comp, Cpeb1, Cpxm2, Crispld2, Cst6, Ctla2a, Cxcr6, Cyp2e1, Cyp2j9, Cyp4a14, Cys1, Cysltr1, D17H6S56E-5, D3Ertd751e, D630045J12Rik, Dach1, Dbp, Dcpp2, Defb35, Diaph3,
Dock10, Dusp1, Dync2i1, Ebf1, Ecm2, Efemp1, Emcn, Enah, Enpp7, Ephx1, Etv5, F3, F830001A07Rik, Fbln1, Fbxw18, Fibin, Fmo2, Fmod, Foxp2, Frem1, Frem2, Frmd7, Gabarapl1, Gal3st2, Gas2l3,
Gask1b, Gbp6, Gdf15, Gem, Gkn3, Glt8d2, H2-T27, Gm11810, Gm12185, Gm12250, Gm12592, Zfp982, Ccl21f, Gm14305, Gm14434, Gm15446, Gm266, Obox7, Gm4924, Iigp1c, Gm5114, Fthl17f, Gm6548, H2-T25, Gml,
Gna15, Golm2, Lilrb4b, Gpcpd1, Gper1, Gpm6a, Grip1, Gsta3, Gstm6, H2-Aa, H2-Ab1, H2-Ea, H2-Eb1, H2-K1, H2-L, H2-Q5, H2-Q6, H2-Q7, H2-T10, H3c10, H3c11, H3c2, H3c3, Hamp, H3c13,
Hlf, Hnmt, Hpgds, Htra4, Ifit3b, Ifi205, Ifit2, Ifitm1, Ift46, Ift70b, Igf1, Igfbp3, Igkv5-43, Iigp1b, Il33, Inmt, Intu, Irgm1, Irs2, Itgad, Itgbl1, Itih5, Kcnt2, Kdm5d, Klhl38,
Klhl4, Klrb1f, Krt28, Krtap5-2, Ldlrad3, Lgi2, Lrfn2, Lrp11, Lrrc10, Lrrc17, Lrrcc1, Lrrn4cl, Ltbp2, Lum, Lurap1l, Luzp2, Ly86, Ly9, Ly96, Lyz1, Mageh1, Mfap4, Mgst1, Mir216b, Mir218-1,
Mir680-1, Mir690, Mir692-1, Mirlet7a-2, Mkrn1-ps1, Mmrn1, Mnd1, Ms4a7, Mthfd1l, Myh7, Mylk4, Nanp, Nav3, Neb, Neto2, Nkg7, Nmb, Nmrk2, Nox4, Npm1, Nr3c2, Nr4a1, Nrarp, Ofd1, Ogn,
Olfml1, Or10d4, Or5ak20, Omd, Parp8, Pcbd1, Pcdhb3, Pcdhb7, Pcgf1, Pcolce2, Pdcd4, Pdk4, Pdp2, Per1, Per2, Per3, Pfkfb1, Phlda1, Pla2g2d, Plekha4, Plekhh2, Plgrkt, Poli, Postn, Ppbp,
Ppp1r10, Prkcq, Prnd, Psd2, Psmb9, Ptn, Ptrhd1, Ptx4, R3hdml, Rapgef5, Rdh14, Retnla, Rgs18, Rit1, Rnf133, Rorb, Rpap2, Rsrc1, Ryr3, Samd5, Sat1, Scd4, Scgb1c1, Scin, Sema3d,
Serpinb6b, Sf3b6, Sfrp1, Sfrp2, Slc24a2, Slc25a31, Slc46a3, Slc4a1, Slco1a4, Slit2, Smco2, Smcp, Sncaip, Sp140, Spc25, Spta1, Stc1, Sumo1, Svep1, Tacc3, Tceanc, Tcf19, Trgv6, Tef, Tenm3,
Tgfb2, Tifa, Timp3, Tinag, Tlr7, Tmem14a, Tmsb4x, Trim30a, Tspan4, Tspan8, Tubb3, Ucp3, Unc13d, Vbp1, Vcam1, Vegfc, Vegfd, Wee1, Wnk3, Xirp2, Zbtb8b, Zc3h6, Zfp229, Zfp30, Noazfp,
Zfp365, Zfp385b, Zfp534, Zfp934, Zfp935, Zfp932

Down-regulated or lower (244):
Csdc2, Fhip1a, Bdh1, Gpd2, Or2a14, Morrbid, Kcnk3, Zkscan5, Pah, Miga2, Scyl3, Sh3pxd2b, Rbp2, Mex3a, Plin5, Vmn2r9, Mrap, D630028G08Rik, Atp6v0d2, Mir409, Efnb3, Or11g27, Gfod1, A530016L24Rik, Defb8,
Gm7489, Mir1a-2, Tcl1b5, Or5an10, Cmklr1, Prl3d3, Gm4884, Aqp7, Ppp1r1b, Tspan18, Or4c121, Mir24-1, Tacr2, Eln, Igkv10-96, Fgd5, Nr1d1, Thbd, Snta1, Col4a2, Krt86, Lpin1, Ednra, Guca2a, Mir27b,
Igkv4-80, Or5p73, Olfml2b, Hjv, Has2, Pon1, Ceacam1, Aldh5a1, Mirlet7c-1, Steap4, Grb10, Defa6, Aqp6, Gm12888, Tinagl1, Dmgdh, Btla, Adig, Spp1, Lcn2, Slc41a3, Rnu2-10, Or12e13, Adam19, Ccl9,
Gm9899, Cyp26b1, 1810009J06Rik, Rny1, Mmp3, Ano9, Col4a1, Calm4, S100z, Skp2, Bmal1, BC002189, Bcl3, Kcne1, Ctnnal1, Rtn4r, Ppm1l, Ralgapa2, Thrsp, L2hgdh, Thbs1, Unc119b, Myef2l, Timp1, Glod5,
Mir208a, Grk3, Treml6, Fgfr3, Mir148b, Lrrc25, Alox15, H2-M10.4, Gpr157, Cdkn1a, BC094916, Nectin1, Gys2, Tecpr2, Hspa12b, Gpnmb, H19, Otop1, Spon2, Fam124b, Ucp1, Fitm2, Hp, Clec4e, Eif4ebp3,
Mucl2, Afmid, Zfp773, Extl1, Gpd1, Mir186, Mmp12, Mir23b, Mir153, Fam78a, Ramp3, Aqp4, Tnfaip2, Cox7b2, Abcb6, Or4a79, Mir200c, Adgrd1, 5730409K12Rik, Scml4, Pramex1, Gal3st2c, Shb, Ccl12, Or4k52,
Ptgds, Acaca, Cdca7, Or10al6, Lrg1, Gzmc, Alas1, Clock, Mirlet7c-2, Lrrc8a, Vegfa, Slc35g2, Kir3dl1, Tuba3b, Ankrd37, Gys1, Banp, Nfil3, Syt7, Piga, Rap1gap2, Or6d15, 2810408A11Rik, Mir181a-1, Mir490,
Rnase2b, Rnf128, Ccl7, Bcl6, Arhgef19, Tmprss13, 4631405J19Rik, Nudt4, Pde2a, Cytip, Saa3, Lgals3, Slc9a5, Mmp14, Or5w1, Ppara, AI593442, Mir379, Palm, Ccl2, Tfrc, Gm5919, Phka1, Fasn, Nherf2,
Cited4, Col5a3, H2-M10.3, Ccr1, Cuzd1, Rassf9, Zfp691, Tbc1d16, Slc22a3, Bean1, Or51ai2, Mical2, Homer1, Mir133a-1, Pdzd2, Cx3cr1, Prl3b1, Best2, Zbtb16, Scn4a, 4933432I09Rik, Tmem74b, Efnb1, Egln3, Rel,
Gcnt7, Colq, Cyp2d40, Mir133a-2, Pgam1, Lgals6, Slc39a14, Acly, Gm1322, Sema4c, Cldn17, Gfpt2, Spsb3, Nlk, Tesl1, Fbxl6, Clec4d, Mir30e, Ace2
